HS2ST1
Homo sapiens, Harmonizome dataset CM4AI KOLF21J CRISPRi Gene Perturbation Atlas

heparan sulfate 2-O-sulfotransferase 1. Heparan sulfate biosynthetic enzymes are key components in generating a myriad of distinct heparan sulfate fine structures that carry out multiple biologic activities. This gene encodes a member of the heparan sulfate biosynthetic enzyme family that transfers sulfate to the 2 position of the iduronic acid residue of heparan sulfate. The disruption of this gene resulted in no kidney formation in knockout embryonic mice, indicating that the absence of this enzyme may interfere with the signaling required for kidney formation. Two alternatively spliced transcript variants that encode different proteins have been found for this gene. [provided by RefSeq, Aug 2008] (NCBI Entrez Gene Database, 9653)

Set type: gene perturbation
Association: gene-gene perturbation associations by differential expression of gene A following perturbation of gene B
Measurement: gene expression by RNA-seq

Increased expression (260):
VSX2, ANKRD55, MROH5, CLCNKB, UTS2B, GCM1, HHIPL2, LGSN, GOLGA6D, IL1RN, OXGR1, GSTT2B, SLC6A1, HLF, IL6, KLHL34, GUCY1A1, RETN, MINAR2, BMP5, LOXL4, MEIOSIN, SLC17A3, PRB2, MAS1,
SPACA3, SCN2B, TEX13B, FGL2, ITIH6, GOT1L1, ZNF436, HBA2, RTP4, NDRG1, TPBGL, SLC5A7, THEMIS, SLC6A19, NDST4, PCDHGB3, ATOH7, PTGFR, ICOS, RNASE9, PTGER1, TMEM71, KIF2B, LCN12, FABP12,
MMP20, SLC39A4, CEP295NL, HAS1, HES5, RIMBP2, MYBPC3, IL5RA, KCNJ1, IL2RB, LYVE1, CPB1, WDR38, LOC124900192, CCN5, DEPP1, ALPG, SEPTIN14, ARX, CMA1, PNLIPRP2, LOC124901449, SRGN, TASL, CCDC187,
CCDC190, OR9H1, DRC5, SPDYE8, SERTM2, LHFPL7, GLYATL1B, IHO1, H3C15, CFAP206, FOXN4, SMPX, TMEM40, SLC12A3, C1QTNF5, SH3TC1, SH3TC2, SCRT1, CBLN3, PIK3CG, WNT11, TNFRSF14, PIWIL1, GLIPR1L2, UTS2,
MYL10, TSPAN8, OR51M1, GATA1, GATA4, SLC22A8, CCDC42, OR10AG1, SAMD11, TEX101, LRRC43, OTC, PTGIR, NPBWR2, NIPAL4, PATE3, CLCA1, APOL1, IL40, DSC1, SPRN, COL6A5, TRPM8, DMRTC1, POTEC,
SUPT20HL2, MYF5, TFAP2B, GNG8, ZSCAN4, TCF21, CD177, TRIM29, GOLGA6C, SUN3, FAM25G, AMER2, POTEI, KCNA6, TBX1, ITGB2, LY6G6C, GPRC5D, LYPD5, TCAP, MYOZ2, OR14A2, C1orf105, MYADML2, KLHDC3,
OR6B1, PITX1, WFDC11, ITGA8, LMX1A, SDSL, MAGEA10, HTR4, DLX2, CLEC9A, CYP3A43, PSG8, TPPP3, RSAD2, TF, NOX1, CPA1, KCNK7, TAS2R30, NR1I2, BAHCC1, AK4, UBL7, MARCKS, INPP5B,
TAPBPL, TTN, GNS, PCGF3, PDE4B, FAT3, DUSP6, SEPHS1, FBXL18, HIP1R, SNX10, EPB41L2, LMNB1, IDE, NBEAL1, TOMM7, SEMA3E, TMSB4X, CA1, PARPBP, MUC5B, A1CF, FLACC1, ZNF441, NOS2,
PRMT2, IGFL3, FGF13, EMP2, TSEN15, MNAT1, PRSS48, SPI1, ADAM2, ZBTB41, HSPA4, NSMCE2, SRCAP, ANKRD11, PXDN, TRAF4, DUSP5, AP2A2, ZNF799, DPYSL4, FHIP2A, HMGCS1, AFF3, ITPR2, SNX9,
ZNF91, ARMCX1, SEMA3A, S100A11, BBLN, OPN3, NUP107, LMO3, RFXANK, MAML3, TCEANC2, AMN1, NLGN1, CFAP77, DPH1, PPP2R2A, MAP3K1, SEMA6A, DUS2, LDB2, GNA14, CD276, CHGA, CALD1, ACTB,
ZNF235, FSTL1, RLN1, MYCT1, PRIMA1, PI4KA, ZCCHC18, PTPRG, TSG101, ERCC2

Decreased expression (158):
CALY, GMDS, ACTA1, FAM167B, APBB3, CFAP144, SOWAHD, HAPLN2, SYN3, RBFOX1, PCDHGB4, CATSPERD, RBM44, LTF, EXOSC3, NXPE4, CCDC110, GPR183, B3GNT3, CYP26A1, LCN15, PRDM1, IL23A, GPR20, PDYN,
CD5, ANXA6, SPINK14, AKAP8L, CSAG3, TSLP, RBM24, ACP7, ARHGAP40, RAPGEF5, ZIC4, ZBTB7B, CCDC152, GC, PNMA6F, GBA1, EIF4E1B, RAD9B, DNAJC12, GPBP1, HS2ST1, CLUH, SNX25, ZKSCAN5, ANKS1B,
HBQ1, CUBN, ZNF527, WNT5A, DAP, MARCHF10, ADAM8, FEZ1, CSNK1E, PLEKHA5, SNX24, NOL11, ZNF343, BST1, IDO1, PLPP1, TMEM158, LSM10, HSPB1, TPM1, SLC39A1, CISH, ST6GALNAC5, PDSS2, CLASP1,
SELENOF, SUGP2, TLCD2, PTGER3, ITGB1BP2, TIMP3, TRIM72, INKA1, UFSP1, PDCL2, KLF4, TIRAP, INPP5J, VIPR2, CUEDC2, NRXN1, MGAM, C17orf100, ZNF226, ABCD4, CYFIP2, HS3ST3A1, MXD3, RPL30, ACBD7,
CCDC3, ADAMTS2, EEF2K, PTAR1, PPM1E, BST2, C1orf226, NIPAL3, SAP30L, CD74, MT2A, SCN4B, SEMA6B, ROBO1, DENR, C1orf53, SS18L2, BBIP1, MMP24OS, ZNF423, EFR3B, RPL15, PLD2, LITAF, MAPK15,
SERF1A, PUS7, ZNF607, VAV2, GARNL3, GMPR2, HTR1F, PTPRD, CHCHD7, SF3B6, TTI1, EIF1B, AHCY, SPATA2L, PITPNM2, CLDN18, ASS1, GULP1, ETHE1, ATG4B, GPATCH11, DNAJC30, RBM11, PRSS8, SOCS3,
PTPRN2, MIEF2, CNBP, PIERCE1, RPS16, LARGE1, COG8, EPOP
